Organism: Homo sapiens
Source: Enrichr library HDSigDB Human 2021
Set type: gene signatures collected for Huntington's disease research
Resource: https://www.hdinhd.org/

Genes (526):
AARS1, AARS2, ABCE1, ABHD5, ACSL4, ACTB, AFG1L, AHSA1, AHSA2P, AIP, ALG14, ALG8, AMIGO3, AP3D1, APBA3, APOM, ARCN1, ARF1, ARF4, ARFGAP3, ARMC5, ARMC6, ASB13, ASPH, ATAT1,
ATG13, ATG4C, ATP6V0D1, ATPAF2, BAAT, BBLN, BCO1, BET1, BOP1, BORCS5, BPGM, BPNT1, BSG, BUB3, BUD23, BUD31, CACFD1, CACYBP, CAD, CALM1, CALR, CALU, CANX, CCDC149, CCDC167,
CCDC25, CCDC28B, CCDC91, CCL25, CCND3, CCT2, CCT3, CCT5, CCT6A, CCT7, CDC34, CDK2AP2, CDK5RAP3, CELSR1, CES4A, CFAP298, CHEK1, CIB1, CLBA1, CLPTM1L, CLTC, CMAS, CMC2, CNPY3, CNPY4,
COG6, COMMD9, COPA, COPB1, COPB2, COPS3, COPS4, COQ5, COX18, CPT2, CREB3, CRELD2, CSTF2, CTNNB1, CTR9, CYP2D6, CYP2D7, DALRD3, DAP, DAPK3, DCAKD, DDOST, DDX1, DDX39A, DDX49,
DENND10, DENND10P1, DERL1, DERL3, DESI2, DEXI, DHX29, DNAJA3, DNAJB11, DNAJB2, DNAJC3, DNM1L, DNPEP, DPAGT1, DPY19L1, DRG2, DUSP14, DXO, DYNLL1, E2F6, ECD, EDEM1, EDEM2, EEF2KMT, EIF1AX,
EIF1AY, EIF2B3, EIF2B5, EIF2S1, EIF3B, EIF3C, EIF3CL, EIF3D, EIF3G, EIF3L, EIF4A3, EIF4E, EIF4G3, EIF4H, ERCC3, ERO1B, ERP29, EXOSC2, FAM156A, FAM156B, FAM184A, FAM187B, FAM86B1, FAM86B2, FASTKD4,
FBXO22, FEN1, FKBP11, FKBP1A, FKBP1C, FKBP4, FOXRED1, FRMD8, FRMD8P1, FTSJ1, GANAB, GART, GFPT1, GLTPD2, GLYAT, GMDS, GMPPA, GMPPB, GNL3L, GOLGA7, GOPC, GORASP2, GOSR2, GPD1, GPR137,
GPR180, GRHPR, GRIN3B, GRIPAP1, GSPT1, GSR, GUCA1B, GUK1, H2BC10, H2BC11, H2BC21, H2BC4, H2BC5, H2BC6, H2BC7, H2BC8, H3C13, H3C14, H3C15, HABP4, HAPLN4, HARS1, HDGFL2, HDHD3, HDLBP,
HIGD1A, HIKESHI, HNRNPC, HNRNPCL1, HNRNPCL2, HNRNPCL4, HNRNPH2, HOMER1, HSP90AA1, HSP90AA4P, HSP90AB1, HSP90AB3P, HSP90B1, HSP90B2P, HSPA13, HSPA4, HSPA4L, HSPA5, HSPB1, HSPD1, HSPE1, HYOU1, IARS1, IBA57, IBTK,
IFI35, IFT20, IKBKE, INTS11, INTS2, INTS3, IPO4, ITPA, JPT1, JPT2, KAT2A, KCNC3, KDELR2, KLHDC4, KLHL18, LAS1L, LDHA, LETM1, LIAS, LMAN1, LRP2, LRRC41, LRRC59, LSR, LTV1,
MAGED1, MAGT1, MANF, MAPK1IP1L, MBL1P, MCFD2, MED19, MED27, MED29, MESD, METTL16, MFSD6, MINDY3, MLEC, MMAA, MMGT1, MOCS2, MOGS, MON1A, MORF4L2, MPI, MRPS18B, MRPS23, MRPS6, MTHFD2,
MTMR4, MTO1, MYBBP1A, MYDGF, NANS, NARS1, NAT10, NCBP2, NCBP2L, NCOA5, NEK6, NKIRAS1, NME6, NOL6, NOP16, NR2C2AP, NSUN2, NTN3, NUBP1, NUBP2, NUCB2, NUDCD2, NUDT5, NUP62, NUP93,
NUTF2, ODC1, OSBP, OSTC, P3H1, P4HB, PAPSS1, PARD6A, PCBP1, PDCL, PDF, PDIA3, PDIA4, PDIA6, PDSS1, PDZK1, PDZK1P1, PGM3, PIH1D2, PIK3R3, PLOD1, PLPP5, PNN, PNO1, PNPO,
PNPT1, POGLUT2, POLR1E, POLR2I, POMGNT1, PPCS, PPHLN1, PPIB, PPID, PPP1R8, PREB, PREPL, PRRC1, PSMA1, PSMA3, PSMC1, PSMC2, PSMC3, PSMC4, PSMC5, PSMC6, PSMD1, PSMD13, PSMD14, PSMD2,
PSMD4, PSMD7, PSMD8, PSME3, PSPH, PTGES, PTPA, PTRHD1, QARS1, QPCTL, QRSL1, RAB1A, RABEPK, RAD23B, RAN, RARS1, RBM28, REXO2, RFNG, RINT1, RNF121, RNF187, RNF7, RPF2, RPN1,
RPN2, RPS19BP1, RRAGA, RRBP1, RRP36, RSAD1, RTP3, SARAF, SCAMP3, SCAMP4, SCFD1, SCYL1, SDF2L1, SDHAF2, SEC11C, SEC13, SEC22B, SEC23B, SEC24C, SEC24D, SEC61A1, SEC63, SECISBP2, SEL1L, SELENOS,
SERP1, SERPINA3, SF3B6, SGSM3, SKP2, SLC11A2, SLC13A3, SLC17A3, SLC17A9, SLC18A1, SLC27A4, SLC33A1, SLC35B1, SLC35B4, SLC35E1, SLC38A10, SLC39A11, SLC39A7, SLC39A9, SND1, SNF8, SNU13, SNX22, SNX3, SPCS2,
SPCS3, SPOP, SRP19, SRP54, SRP68, SRP72, SRPRA, SRPRB, SRSF1, SSB, SSR1, SSR2, SSR3, SSU72, STAT2, STIP1, STT3A, STT3B, STX3, SUGP2, SURF4, TAF1C, TANK, TBC1D8B, TBCB,
TBCCD1, TEPSIN, TFG, TFRC, THOC3, THOC5, TIMM22, TIRAP, TM9SF1, TMED10, TMED3, TMED7, TMED7-TICAM2, TMED9, TMEM107, TMEM125, TMEM167A, TMEM214, TMEM33, TMEM37, TMT1B, TPD52, TRABD, TRAF3, TRAM1,
TRIAP1, TRMU, TRPC2, TRPC4AP, TTC13, TTLL12, TTYH2, TUBA1C, TUBA4A, TUBB2A, TUBB4B, TUBD1, TUBG1, TWNK, TXNDC5, TXNDC9, TYSND1, UBA5, UBE2G2, UBE2N, UBE2NL, UBQLN1, UBXN4, UCHL3, UFL1,
UFM1, UFSP2, UGGT1, UNC45A, USO1, USP14, USP48, UTP6, UXS1, VCP, WARS1, WDR18, WFS1, WHR1, YIPF2, YIPF5, YIPF6, ZBTB5, ZDHHC3, ZFAND2A, ZFR, ZMAT2, ZNF32, ZNF326, ZNF329,
ZNF706

Set: Liver RNA M23 Module (Darkturquoise) PMID26900923
Study: PMID:26900923
